# 5Dpc Apap Ibuprofen Ibu GSE122547 1

Organism: Mus musculus
Source: Enrichr library RNAseq Automatic GEO Signatures Mouse
Set type: genes differentially expressed between conditions of a GEO RNA-seq study

Up-regulated or higher (250):
Cd84, Mysm1, Mettl4-ps1, Helz2, Samd13, Gm17836, Dst, Tert, Stxbp5, Zfp994, Hectd4, Tle2, Pnisr, Tmem45b, Clcn2, Gnpda2, Gm14829, Sacs, Cpeb4, Adamtsl3, Gm14052, Gvin2, Glcci1, Sh2d4b, Cdh24,
Gm17067, Rsad1, Cxcr6, Cacna1d, Gm10267, Fam133b, Plpp5, Slitrk1, Gm14288, Zfp268, GM17615, RP24-364D22.5, Mtcl2, mt-Atp6, Als2cl, Myt1l, Cwc22rt1, Clcn1, Spo11, Sik2, Zbtb49, Ccdc170, Gata3os, Ryr2, Atxn2l,
Slc25a42, Prss48, Gm14226, Dclre1c, Trim52, Cyp4f15, Rpl17-ps8, Gm17132, G430049J08Rik, Uvssa, Gm14654, Smco1, Caps2, Gm38393, Gm14300, Wipi1, Aff1, Leng8, Man2a2, Gm7353, Zbed6, Dlgap2, 4930562C15Rik, GM21750, Med13l,
Gm13231, Pabpc1l2b, Tent5d, Brpf1, Papln, Tshz1, Dgkq, B3gat1, Cwc22, Sphkap, Spata31f1c, Tes3-ps, Unc13c, Clcnka, Fyco1, Atxn2, Kmt2c, Cntnap5a, Gm7340, GM9864, Zfp758, Kmt2a, Atp1b4, Plk-ps1, Galnt2,
Ccdc73, GM17555, Sptbn5, Cks1brt, Pura, Ccdc142, Ttc14, Gm13034, Cwc22rt4, Pcsk7, Neto1, Hectd2, Vmn1r-ps128, Reg2, Rbbp6, Pkd2, Ppp2r5a, Prkcz2, Dvl3, Gm42718, Zfp182, Pced1c-ps, Cnr1, Prdm10, Amy1,
Pgam1-ps2, Rhox4d, AC139131.1, Gm44821, Ccdc187, Lcor, Mrip-ps, C030048H21Rik, Egf, Rabl2, Plcxd3, Ep300, Taf9, Zfp820, Gm3470, Gm5862, Akap13, Styx, Gtpbp2, BC035947, Trim66, Pla2r1, mt-Atp8, Snhg16, Wdr31,
Herc6, Brpf3, Oprk1, Pkd1, Sntb2, Zfp367, Dmxl1, RP23-355I5.3, Masp2, AC132444.6, Gm29799, Acvr2b, Csn3, Gm6089, Gm45038, Mmp12, Gm29609, Rnpc3, Krabd3, Abca6, GM13225, Gm44248, Gm19085, Igdcc4, Taok3,
Pisd-ps1, Dnah11, Zfp939, Asxl2, Mknk1, Pld5, Gm11284, Prpf39, Mbd1, Ryr3, Mau2, Epg5, Cwc22rt6, Slc23a2, Rtl4, Wdr49, Gjb4, Gm18609, Sprtn, Xlr4e-ps, Slf1, AC182748.3, Rdh9, Ttc41, Wdfy2,
Zfp612, BC005561, Txlng, Tmprss11b, Cdkn1b, Jrkl, Cwc22rt2, Zfp800, Zyg11a, GM21897, Gm17131, Dcaf8l, Chd6, Gm42669, Cwc22rt5, 4930447C04Rik, Zfp457, Irs1, Cwc22rt7, Gm43540, Rai1, Aqp4, Klhl3, Ces1e, Gm9378,
Rab43, Ankrd11, Lyst, GM21962, Trim50, Strc, Gm17022, Hmcn2, Fabp3-ps1, Gm15697, Gm15186, Zswim8, Gm45234, Sstr4, Pcdhga7, Vmn2r55, Napg, Zfp236, Greb1, 1700030C10Rik, Mycbp2, GM42688, Trpc2, Tgfbrap1, Gm42927

Down-regulated or lower (250):
Gm43110, Fabp9, Cyp21a1, Tex36, 4930503B20Rik, Mroh2b, Tsga8, Catsper3, Cdrt4, Prph, Ccer1, L1td1, H1f9, Armc12, Capza3, Prss39, Gm28437, 1700016H13Rik, Fhl5, 1700013G24Rik, Fgd3, Cimip3, Pabpc2, Pmfbp1, Lypd8,
Allc, Tex29, Nefl, Actl7a, Fam243, 1700012B07Rik, Oaz3, Slc22a14, Gykl1, Tex35, Ropn1, Plcz1, Asb9, Tnc, 4933411K16Rik, Garin2, Lelp1, Jakmip1, Bmper, H2al1m, Spata16, Gm7666, Tmem247, Clec2m, Actrt2,
Rhox5, Akap4, Nt5c1b, Mroh4, Marchf11, Plaat5, Iqcf3, Spata4, Tcp10a, 1700034J05Rik, Tex48, 4930407I10Rik, 1700129C05Rik, Cabs1, Iqcf1, Hs3st4, 1700084M14Rik, Armc3, Sncg, Gm3650, BC048502, Ubl4b, Gtsf1l, Lcn2, 1700009N14Rik,
Shisa3, Gng13, Abcc12, Cfap97d1, Ccdc54, Prm1, Cetn1, Vegfd, 1700029H14Rik, Sec61g, Slxl1, Pgk2, Adam3, Aif1l, Nes, Spz1, Ms4a20, Gm7901, Ms4a5, Ttll11, Spata19, Gm6863, Cdh8, Tssk3, Ubqlnl,
Spem2, H2bl1, Prdx6b, Cfap276, Tubb3, Ccdc179, Eid3, Gk2, Adam32, Tnp2, Lrrc18, Pttg1ip2, Ccdc70, Spmip11, Nefm, Gap43, Rpl30-ps8, Ppp1r3b, Ppp1r14bl, 1700001K19Rik, Zbbx, Rnf133, Clgn, Gcsh, Prm3,
H1f7, Ndufa12-ps, Spink2, Cfap206, Gm10654, Acsbg2, Cby2, Prss59, Insl3, Prss37, P3r3urf, Kif2b, Cimap3, Eqtn, GM9747, Gstt4, Adam2, Ssrp1, Tppp2, Prps1l1, Ldhc, 1700001J03Rik, Misfa, Rpl21, Spata31f3,
4933402J07Rik, Sh3rf2, Gm14434, Smcp, Ube2d2b, Cypt1, Dema1, Csnk2a2ip, Pdcl2, Actl7b, Scp2d1, Pdia3, Cmtm2a, Tnp1, St6galnac2, Atp1a4, Tmco2, Cmtm2b, Ccdc169, Tdrd6, Cypt4, Txndc8, Garin1a, Stpg4, Ecm1,
Galntl5, Odf4, Fscb, BC100451, Ube2u, Spmip5, Tmco5a, Actl9, Fsip2, Adi1, Meig1, Tssk2, Bcl2l14, 1700012A03Rik, 1700019M22Rik, Rtraf-ps, Spata18, Iqcf4, Ppp3r2, Ms4a14, 1700031M16Rik, Gm5941, Nup50l, 1700049L16Rik, Crisp2,
C1qtnf5, Fundc2b, Ccdc192, H2AFB1, Ddi1, 4930544G11Rik, Stmn2, Gsg1, Cimip4, Dynlrb2, 1700034E13Rik, Ankrd48, Chl1, Cimip1, Snrpd1, Cox7b, Prr30, Cfap144, Hmgb4, Cabyr, Gja5, Rpl10a-ps1, Dbil5, Odf1, Sertad4b,
Spmip10, Spata45, Gm29216, Spata3, Gm10075, Aldoart2, Cimip2a, Dnajc5b, H2al1a, Morn5, Pebp4, Lyzl6, Aif1, Cfap95, Ccl19-ps4, Gm5142, 1700010B08Rik, Spmip9, Adam5, Sofu1, Prm2, Ubqln3, Kctd19, Tcp10b, Cypt12

Study: GSE122547
